CPC006 HA1E 6H-nifedipine-10.0
Homo sapiens, Enrichr library LINCS L1000 Chem Pert

Set type: genes differentially expressed after treatment with a drug or compound
Resource: https://clue.io/

Up-regulated or higher (43):
ABCA1 ADH5 C2CD5 C5 CCDC30 CDHR1 CEND1 CLIP1 CRTC3 CTF1 CTNNAL1 CYP1A2 DDX31 ERLIN1 HSPG2 ITCH MNAT1 NPR1 NR0B1 NR0B2 PGAM1 POLR1HASP PRPF18 PTK2B RBM15B
RPAP1 RTN3 SNCA TBC1D1 TMEM132A UBE2C ZNF839 ZNF84 ZNF93 ZNHIT1 ZNRF4 ZP2 ZRSR2 ZSCAN12 ZSCAN16 ZYX ZZEF1 ZZZ3

Down-regulated or lower (26):
- NUP188 (nucleoporin 188)
- E2F3 (E2F transcription factor 3)
- CDK13 (cyclin dependent kinase 13)
- ENPP1 (ectonucleotide pyrophosphatase/phosphodiesterase 1)
- CCHCR1 (coiled-coil alpha-helical rod protein 1)
- CLDN7 (claudin 7)
- APMAP (adipocyte plasma membrane associated protein)
- TMEM230 (transmembrane protein 230)
- ARHGAP35 (Rho GTPase activating protein 35)
- BCLAF1 (BCL2 associated transcription factor 1)
- ERC2-IT1 (ERC2 intronic transcript 1)
- ANKRA2 (ankyrin repeat family A member 2)
- EGR1 (early growth response 1)
- CDC14B (cell division cycle 14B)
- HOMER2 (homer scaffold protein 2)
- HLA-DRA (major histocompatibility complex, class II, DR alpha)
- KLHL21 (kelch like family member 21)
- ARID5B (AT-rich interaction domain 5B)
- PPIG (peptidylprolyl isomerase G)
- MYDGF (myeloid derived growth factor)
- ADCY2 (adenylate cyclase 2)
- GET1 (guided entry of tail-anchored proteins factor 1)
- COPZ2 (coat protein complex I subunit zeta 2)
- ALPL (alkaline phosphatase, biomineralization associated)
- CBFA2T2 (CBFA2/RUNX1 partner transcriptional co-repressor 2)
- CEP85 (centrosomal protein 85)
